Organism: Homo sapiens
Source: CM4AI KOLF21J CRISPRi Gene Perturbation Atlas, Harmonizome

Up-regulated genes (227):
AASS, ABHD10, ACP7, ACRBP, ACSL4, ACTL7A, ADAMTS14, ADAMTS8, ADM5, ADTRP, AGR3, AGTR1, AKAP3, ALX1, ANKRD62, ANKRD65, APOBEC3H, APOH, AQP6, ARMCX5-GPRASP2, ASB17, ATAD1, ATP6V1G2, B3GALT2, BAHCC1,
BBOX1, BCL9, BLK, BTN1A1, C13orf46, C15orf62, C16orf86, C17orf107, C3orf22, C7orf57, CCDC154, CCDC194, CCDC27, CCN3, CCR6, CDC123, CEACAM8, CFAP107, CFAP141, CGB7, CHRFAM7A, CHTF8, CLC, CLEC5A, COL15A1,
COL19A1, CPLX1, CREBL2, CTRB1, CXCL13, CYBB, CYP2E1, CYRIA, DCUN1D3, DNAJC22, DNALI1, DRAP1, DRC5, DSEL, DUSP8, EFCC1, ELAVL2, EPCIP, EPHB3, ERFL, ERVW-1, EXOG, EYA2, FAR2, FBXO39,
FGFBP1, FGFBP2, FHAD1, FOXD1, FREM2, FSHR, GLT6D1, GLUD2, GLYATL3, GOLGA6B, GOLGA8J, GOLGA8R, GPATCH2, GPR68, GRAP2, GSTT2B, GTPBP8, H2BC21, HBA1, HHATL, HP, HPR, HTR3E, IFNE, IL17C,
IL1R1, IL27RA, INHBE, ITGA11, KHDC3L, LGALS2, LGALS7B, LILRB5, LOC124903372, LRTM3, LY96, LYG1, MAGEA9B, MAP2K4, MBOAT2, MED28, MEI1, MEIKIN, MROH5, MS4A13, MSANTD1, MTMR11, MUSK, MYL10, MYL3,
MYOCOS, NECTIN4, NFAT5, NHERF4, NHLRC4, NOTUM, NPFF, NSUN5, NT5C2, OLFML1, OR13G1, OR2B6, OR2I1, OR52P1, PCDHA7, PHKA1, PIWIL3, PKIA, PKP1, PLA2G2C, PLBD1, PLPPR3, PNLIPRP3, PPP3CA, PRRT4,
PRSS53, PRTN3, PRUNE1, PTGDR, PTRH2, R3HCC1, RAB3IL1, RACK1, RAD21L1, RAPSN, RASGRP2, RAVER2, RBBP5, RNASE13, RNASE9, RPA4, SACK1F, SERINC2, SERPINB11, SERPINB3, SGCG, SHD, SIGLEC15, SIM2, SLC17A3,
SLC22A9, SLC26A7, SLC6A2, SLC7A7, SLITRK5, SLU7, SMCO1, SMIM31, SMTNL1, SPI1, SPINK9, SPMIP7, SRMS, STK39, STOML3, STS, SYVN1, TACR2, TAS1R1, TAS2R31, TBC1D5, TECRL, THSD8, TLR3, TLR8,
TMEM176A, TMEM196, TMEM236, TMEM95, TMPRSS13, TNNI1, TRAM1L1, TREH, TRPV6, TUB, UBA7, UBE2L5, UCP1, ULBP1, UQCC6, USH1G, VAMP7, VAV1, VCX, VIT, VPS4A, ZBED6, ZC3H12C, ZNF208, ZNF556,
ZNF557, ZNF99

Silenced gene: CCDC120
